Set: Phosphatase 2A Prevent Enable GSE150844 1
Species: Homo sapiens
Database: Enrichr library RNAseq Automatic GEO Signatures Human
Study: GSE150844
Set type: genes differentially expressed between conditions of a GEO RNA-seq study

Up-regulated or higher (250):
AAMDC, C1orf122, INPP5D, NKD1, AHSA2P, RHOB, GABPB2, PLK2, ERRFI1, FZD8, E2F7, INTS6, NPTXR, NAP1L1, VDR, MT1X, PLCD3, PRPS2, HERPUD1, MAP3K3, TNFSF13, ABHD3, CDKN2B, NXF1, MEPCE,
PRMT3, GMEB1, PREPL, CDK2, ZNF559, CKMT1B, NDRG1, ZNF503, MXRA8, CHST8, HSPA2, DYNLL2, OTUD6B, MBNL1, TEX14, SLC1A3, TMX4, KLF5, PTCH2, AHNAK, SGPL1, KLHL21, CORO1A, TTPAL, TLCD1,
GFPT2, SLC10A3, SYP, FOXC1, RASL11A, FAM222A, TENT5C, TRIM16, GRM2, HOXA5, SDCBP, IFI35, STOM, RDH10, NEU1, DUSP1, TIGD3, HEXIM1, MIR9-1HG, MXD1, CRISPLD2, ADI1, ZNF84, NPTX2, RP11-864I4.1,
RASD1, DDAH2, ORMDL2, INTS5, GADD45B, P2RY1, CH507-42P11.8, IMPDH2, GHDC, NABP1, RAB3B, PLIN5, ZC3H10, INTS3, KCNC3, PCDH9, NES, ATF3, TRNP1, LAMC1, TMEM107, ENPP2, MARCKSL1, CILP2, TRIB1,
CFAP276, METRNL, TPRN, HAP1, ZNF271P, SLC50A1, TNFSF9, PLEKHG4, PCDH17, CHGA, NOTCH1, RPS27L, ALDOC, CITED2, KLHL15, RYBP, EPHB2, ZNF426, VASN, EPAS1, SNAI1, UBE2E3, RGS16, PRSS23, MGAT2,
FGFR1, TATDN2P2, CSAD, ZNFX1, CEP164, SLIT2, TLE4, RPL23AP82, TUFT1, SCAMP2, FZD9, SERTAD1, THTPA, SEPTIN1, CRTAC1, AMOTL2, SMCR8, CCDC80, EFNB2, PLXNA3, MNT, CASP7, FAM53C, ADAMTS1, MDM4,
ARMC5, SLC16A1, ASF1B, ADGRV1, AC025335.1, AHNAK2, KLF4, NELL2, TMEM143, CCDC200, PIGW, MKRN1, ELL2, MKNK2, AC004381.6, KANK2, CHML, GCH1, TEAD1, ID2, PGBD5, C12orf57, TXLNA, PPP1R15A, INTS6L,
CCN2, RP11-325P15.2, SPRYD4, KDM8, SORBS1, EPPK1, MTMR6, PLEKHO2, ANAPC15, CCN1, OTUD4, IER2, RP1-152L7.5, CSRP2, EPHA7, H1-0, ID4, FLNA, ABCD1, ITGB1, LEPROT, NEFM, SMAD6, FTL, NAA30,
TUBB3, GEMIN5, SP4, PNRC1, EPOP, SGK1, ANXA1, NRARP, NGFR, CEBPA, KHDRBS3, ZNF589, SERPINE2, MAFA, BAIAP2, BRME1, ADM, MYC, DHRS2, LENG9, LMO4, TSPYL2, H1-6, TMC5, CHKA,
IFFO2, AURKB, TEX19, RPL3L, FOXRED2, RP11-10O17.1, TAX1BP3, FOSL2, TAP2, ARC, FAM43A, SYNM, PROCA1, CDKN1A, IER5, CYP1B1, CEMIP2, PLIN4, SAT1, ZCCHC24, FSCN1, RBMXL1, SPATA31H1, CBX4, JUND

Down-regulated or lower (250):
IGSF8, LRP8, TXNRD3, MRPS34, FLNC, DHX32, SYNGR1, SARS1, MAP7D2, ARFGAP3, PHKA1, RNF170, FBXO21, UBE2V2, MRPS35, CTSA, NIBAN2, CCDC71, SCCPDH, KBTBD8, GPAM, GHITM, PITPNM1, TRIB3, DLG3,
WASF3, FAR1, LONRF2, PRKAA1, KIF5B, KIF5C, RB1CC1, ACSL4, LRRC58, BCL7A, MKKS, CDS1, TRIM28, NME3, RAB21, BNIP3, SLC16A7, SAMHD1, DCAF12, SETD7, TMEM106C, CCDC28B, TMED4, RHOT1, H3C13,
PTBP3, SESN3, NEFL, CBFB, ARF6, PFKP, FRS2, TPM4, FYTTD1, PHTF2, ATR, SLAIN1, ALDH5A1, PYGL, EIF4E2, ADO, SHLD2, LAMB1, ELMOD2, AK4, ITCH, KIF1A, SEPTIN11, GLRB, NDFIP2,
RBBP8, PLPBP, RPS6KB1, C1D, FUCA1, HOOK1, MAP2K1, ZDHHC12, EXOC2, PCSK1N, SCRN1, CHLSN, BAD, DSC3, ELOVL5, CD9, RRAGD, ISCA2, MPG, SLC1A1, C2orf69, MTMR12, SVIP, TLN2, FDFT1,
WRNIP1, SPCS3, VCAN, PTP4A2, ALYREF, NUP210, PRKAR2A, VPS26B, ATP6V0E2, SEC23A, CD99L2, HEATR6, OCLN, HK1, TNRC6B, ADCY1, SLC25A10, DDAH1, MMGT1, HTT, FBXO9, MAPK6, DGCR6L, LRFN4, ACTB,
IMPACT, PLCB4, DICER1, SCAMP1, NRSN2, UBL4A, TRAK2, AGPAT3, SAPCD2, MAP7, LIMA1, PPP1R9B, ARL6IP5, POLD2, CCND2, SUMF2, KARS1, XIAP, NDFIP1, PLS3, SLC9A7, RAC3, CAPN7, IDH3A, YEATS4,
NBPF20, CLGN, NIPA1, SLC11A2, CPSF1P1, CYFIP2, POMT1, RPA1, SREBF2, AMMECR1, EMC10, ATP5MC3, STUB1, CEP57, SDHD, APP, PTPN3, WSCD1, CCZ1, MRPL34, ARFGEF3, ITM2C, PLXNB2, ARHGAP35, TMA7,
ABCA3, GSTK1, CNTN1, SPAG7, MTFMT, H2AC11, ENPP4, TMTC1, IDE, ACTN4, TSPAN3, TMEM129, ATP9A, KRT8, HEATR3, GPSM1, BCR, STX12, BBS2, LRP2, PIP4K2A, H4C15, KAT14, BNIP2, VDAC1,
MPZL1, CLIP4, ENTPD6, MTMR1, CLPTM1, MCUB, FADS2, DCUN1D1, RDH11, THEM6, LRCH2, FAM133B, PXDN, TAF13, RCC2, DSC2, SNX7, MZT1, INTS8, ATP5MF, PANK1, NCS1, SORT1, HMGCR, USP18,
PCCB, MRS2, RAB35, CORO7, PNMA8A, ZNF428, NPDC1, ERI1, YWHAE, GOLGA4, TMED8, PSMD12, TIPRL, COL4A1, YWHAG, MEGF8, MAP2K6, FAM91A1, TEX264, ANKRD13C, TLE5, DCK, VMA21, UBQLN4, ADCY9
